CPC008 HCC515 6H-ncgc00242296-02-10.0
Homo sapiens, Enrichr library LINCS L1000 Chem Pert

Set type: genes differentially expressed after treatment with a drug or compound
Resource: https://clue.io/

Up-regulated or higher (78):
TANC2, POU3F2, COCH, CDC14B, PRR14, PPP2R5D, PLEKHH3, OR1D2, ITGB5, HSPG2, XRCC4, PPFIBP2, ATP1B1, POU4F2, ALG8, PATJ, GAPDH, APMAP, CLN5, TRPM3, H2BC8, BAG3, NR0B2, BEX4, NCAPD2,
LAMB4, TALDO1, KERA, UCP3, CXCR5, IFNW1, KPNB1, TAF6, TMEM230, HUS1, LIN7A, PIH1D1, NALF2, TNFAIP8, SYNRG, ALDH9A1, CYTH1, ALDOA, KIF1C, ST8SIA3, PLPBP, HMOX1, MCUR1, LSM14A, AK2,
TJAP1, KCNN4, ZNF365, NTRK2, HLA-DRA, DPT, ETS1, TBC1D1, ZNF451, NRG1, NENF, FKBP1A, RREB1, KRIT1, CD207, PRDM16, MAPRE3, GABPB1, DBI, CLEC1B, PROM1, LOX, NPAS2, CD163, TAPBPL,
DDX4, HUNK, MARS1

Down-regulated or lower (49):
- ACTG1 (actin gamma 1)
- ACTN4 (actinin alpha 4)
- ADCY2 (adenylate cyclase 2)
- AMDHD2 (amidohydrolase domain containing 2)
- APEH (acylaminoacyl-peptide hydrolase)
- ARHGAP25 (Rho GTPase activating protein 25)
- ARL4C (ARF like GTPase 4C)
- ARMH3 (armadillo like helical domain containing 3)
- ATF4 (activating transcription factor 4)
- ATXN10 (ataxin 10)
- ATXN7L1 (ataxin 7 like 1)
- B3GALT1 (beta-1,3-galactosyltransferase 1)
- BABAM2 (BRISC and BRCA1 A complex member 2)
- BBS4 (Bardet-Biedl syndrome 4)
- BCAN (brevican)
- BCAT1 (branched chain amino acid transaminase 1)
- BCL2 (BCL2 apoptosis regulator)
- BCL7A (BAF chromatin remodeling complex subunit BCL7A)
- BEND5 (BEN domain containing 5)
- BLK (BLK proto-oncogene, Src family tyrosine kinase)
- BLNK (B cell linker)
- BLOC1S1 (biogenesis of lysosomal organelles complex 1 subunit 1)
- BNC2 (basonuclin zinc finger protein 2)
- C2 (complement C2)
- C6orf62 (chromosome 6 open reading frame 62)
- CAPNS1 (calpain small subunit 1)
- CAPRIN1 (cell cycle associated protein 1)
- CCNH (cyclin H)
- CIB2 (calcium and integrin binding family member 2)
- CPS1 (carbamoyl-phosphate synthase 1)
- CPS1-IT1 (CPS1 intronic transcript 1)
- CYP1A1 (cytochrome P450 family 1 subfamily A member 1)
- DHRS2 (dehydrogenase/reductase 2)
- DRD1 (dopamine receptor D1)
- DSP (desmoplakin)
- EEF1G (eukaryotic translation elongation factor 1 gamma)
- EID1 (EP300 interacting inhibitor of differentiation 1)
- ELK4 (ETS transcription factor ELK4)
- ERAP1 (endoplasmic reticulum aminopeptidase 1)
- FERMT2 (FERM domain containing kindlin 2)
- FKBP4 (FKBP prolyl isomerase 4)
- GCAT (glycine C-acetyltransferase)
- GOLPH3 (golgi phosphoprotein 3)
- GPATCH8 (G-patch domain containing 8)
- H2BC8 (H2B clustered histone 8)
- HESX1 (HESX homeobox 1)
- SPX (spexin hormone)
- SYNE2 (spectrin repeat containing nuclear envelope protein 2)
- TLE1 (TLE family member 1, transcriptional corepressor)
